Experiment: SETDB1 KD THP1 HUMAN GSE103409 SGRNA6DAY7 RNASEQ DOWN
Species: Homo sapiens
Database: ChEA3 benchmark signatures
Content: genes that go down after a single transcription factor is knocked out, knocked down or overexpressed (GEO study)

Genes (107):
PHGDH, ACTB, MYO1G, MT-ND6, IDI1, ITGB2, SLC22A5, RPS3A, MT-CO3, RPS19, RPS29, S100A6, GAPDH, ANXA4, RPL30, EEF1G, RPLP1, SLC6A8, COL9A2, CITED4, IFI6, RPL37, RPL8, FDFT1, STMN1,
INSIG1, RPS24, EIF3CL, FTH1, CTSG, RPL9P8, YBX1, MT-CYB, RPL12, RPL27A, HMGCS1, H2AZ1, TMSB4X, MT-CO1, RPL22, RPS20, HMGN2, HSPB1, ATF4, RPS25, RPL32, TIMP3, MTATP6P1, ARPC5, RPS18,
PTMA, CORO1A, ACTG1, TRIB3, RPS7, RHOA, RPLP2, MT-CO2, RPL11, EEF1A1, IRF2BP2, RSL24D1, MT-ATP6, LGALS1, MT-ND4, LST1, PABPC1, ALDOA, PRTN3, S100A4, ARPC1B, TMSB10, MT-ND2, LDHA, PPIA,
TPT1, TUBA1B, RPLP0, RPL29, FDPS, MT-ND1, ATF5, CFD, RPL13A, ELANE, PNCK, CST3, H3-3A, MYL12A, RPS6, SREBF2, SHISA5, RPS2, RNASET2, RPL39, MICAL1, AZU1, JUND, MYL6, PPT1,
SRGN, FADS2, RPS27A, HLA-B, MT-ND3, RPS15A, RPS4X
